# ERBIN

Organism: Homo sapiens
Source: CM4AI KOLF21J CRISPRi Gene Perturbation Atlas, Harmonizome

Up-regulated genes (230):
ABCD2, ABRAXAS1, ADARB2, ADIG, AHDC1, AIPL1, AKNAD1, ALX3, ANKRD63, APOL1, ASB17, ASIC3, ATP1A4, AXDND1, B3GNT8, BAIAP2L2, BCORL1, BHLHA9, BNIP3L, BTBD7, C12orf42, C1GALT1, C1orf115, C9orf153, CALHM3,
CAMK2B, CCDC198, CCDC43, CCDC61, CCDC9B, CCR8, CD34, CD8A, CEL, CELA3A, CEP295NL, CEPT1, CETP, CFAP46, CFAP47, CIMIP4, CIPC, CLDN14, CLEC6A, COMT, CREB3L1, CREB3L3, CRX, CRYBB2, CST1,
CSTL1, CTRB1, CYP1A1, DDIT4L, DMBT1, DMTN, DNAJC5G, DQX1, DUSP29, EHMT1, EIF4EBP3, ELFN2, ELOVL3, EMCN, EPHA5, ERMN, ETNPPL, EVPL, F2RL3, FAIM2, FAM180B, FAM81B, FAM91A1, FAM9B, FCGR2B,
FDX1, FER1L6, FGF5, FOXC1, FOXG1, FOXP3, FTSJ3, GAGE10, GOLGA8R, GPR78, GRIA2, GRIN1, H2BC4, H2BK1, HAL, HES4, HLTF, HNF1B, HNRNPUL2, HSPA1A, HSPB7, IL17REL, IL5, IQGAP1, ITGAD,
KCNE4, KCNF1, KCNJ9, KIF19, KRT81, KRT86, KXD1, LCLAT1, LCN12, LINC02798, LOX, LOXL4, MAB21L4, MAEL, MAP3K7CL, MB, MBD2, MDFIC2, MEOX2, MFAP5, MKRN2OS, MSANTD2, MSANTD3, MTTP, MUC20,
MYH9, NAA11, NEK2, NEUROD4, NFE2L3, NMUR2, NOD2, NOTUM, NWD1, OAZ3, OR9Q1, OTUD6A, P2RX1, PALD1, PCDHA2, PDE7B, PEAK3, PELI2, PGA5, PGC, PIGZ, PITX2, PIWIL1, PLK5, PLVAP,
POGK, POLR2M, PPBP, PPP3R2, PRG4, PSCA, PSD2, RAB36, RANBP6, RASSF8, RERGL, RGCC, RGS21, RIN2, RIPK4, RNASEL, ROBO4, RRAD, RSPO1, RUBCNL, SCAPER, SCGB1A1, SERPINA11, SETBP1, SH2D1A,
SH3BP5, SIX2, SLAIN2, SLC30A2, SLC4A1, SLC6A12, SLC6A17, SPAG6, SPAG8, SPATA9, SPDEF, SPINK9, SPOCK2, ST18, ST6GALNAC2, STYXL2, SUN5, TC2N, TCAF2, TECRL, TEX13D, TEX53, THNSL1, TIGD3, TIGIT,
TJAP1, TMEM176B, TMEM255A, TNFRSF18, TNR, TOMT, TREML1, TRPV5, TRPV6, TSNAXIP1, TSPAN8, TTR, TUBA3E, UBP1, UGT2B10, UNC45B, UPK3BL2, USP36, VWA3A, WDR36, WDR38, WFDC8, WNT11, XCR1, YTHDF3,
ZAP70, ZNF143, ZNF467, ZNFX1, ZSWIM6
